# BRD-K94012289_OSI-027_HEPG2_24_h_3.33_um

Organism: Homo sapiens
Source: Harmonizome dataset LINCS L1000 CMAP Signatures of Differentially Expressed Genes for Small Molecules
Set type: small molecule perturbation
Association: gene-small molecule associations by differential expression of gene following small molecule perturbation
Measurement: gene expression by L1000 assay

Increased expression (105):
1060P11.3 AAK1 ALCAM ALDH1A3 AMIGO2 AXL BBX BHLHE41 CAMK2N1 CAPN2 CCN1 CCN2 CLEC2B CST1 CX3CL1 CX3CR1 DAB2 DARS1 DDX17 DDX21 DKK1 DLC1 DST DUSP10 DUSP6
EFS EGR1 EGR3 ELK3 EMP1 ENPP1 EPS8 ETV5 FHL2 FN1 GABRP GLRX GPX2 HTATIP2 IDS IER3 IGFBP1 INPP1 ITGA6 ITGB5 ITGBL1 KCTD12 KLF6 KLF9 KRT19
KRT7 LGALS1 LGALS8 LRP10 LRRFIP1 MACF1 MAFF MAP1B MARCKS MBNL1 MBNL2 MEF2C MSN MVP MXRA8 NPDC1 NR1D2 NR4A2 NT5E PDLIM5 PLAT PLAU PTGIS RGS10 RGS4
RSRP1 SAMD4A SERPINE1 SLC67A1 SMAD3 SMURF2 SOX9 SPTBN1 SQSTM1 SRC SRGN SRPX SYNJ2 TACC1 TARBP1 TFPI TGFBR2 TGFBR3 THBS1 TIMP3 TM4SF1 TM4SF4 TNFSF10 TOMM20 TRIM44
TRIM8 VCAN VCL VNN1 ZBTB38

Decreased expression (85):
ADI1, ALOX5, AURKA, BIRC5, BRCA1, CA2, CCNA2, CD320, CDC25A, CDC6, CEBPA, CENPU, CETN2, CHEK2, CHL1, CHRNA9, CLU, CRYBG1, CSTA, DDIT4, DHCR7, DTL, EBP, EREG, EZH2,
FABP5, FEN1, FGF13, GALNT3, GINS1, GINS2, GPM6B, H2AX, HILPDA, HMGB2, HMGB3, HMGCS1, HMGN3, HMOX1, HPGD, HSDL2, ID1, IGL, IL1R2, IMPA2, INPP4B, KIF15, KIF20A, LMNB1, LPL,
LSM6, LTF, MAD2L1, MCM10, MCM2, MCM6, MELK, MPO, MREG, MYBL2, OIP5, PCDH9, PCLAF, PCNA, PCP4, PHGDH, PI3, POLE2, PRDX2, RFC5, RHOH, RRM2, SKP2, SLC1A3, SLC26A2,
SPARCL1, SPINK5, TDO2, TMEM97, TMSB15A, TOP2A, TYMS, UBE2C, UNG, ZWINT
